# irinotecan rattus norvegicus gpl1355 gds3466 chdir

Organism: Rattus norvegicus
Source: Enrichr library Drug Perturbations from GEO 2014
Set type: genes differentially expressed after treatment with a drug or compound
Resource: http://www.ncbi.nlm.nih.gov/geo/

Up-regulated or higher (489):
Nsmce3, Cpt1a, Asic1, Chrna2, Chrm5, Klf11, Aqp8, Fsd2, BE112610, Necab1, Zfand2a, BF524983, Bid, AI071984, BI295105, Dapl1, Dgki, Per1, Gadd45b, Fa2h, Rpl7, Or1e31, Odf1, Cebpb, Mcat,
AI045507, Oasl, Adcyap1r1, Kcnq3, LOC683399, Tssk2, Gadd45g, AW525506, Defa5, Lepr, Ehd1, AW254246, BF409130, Cdh10, Gypa, Trarg1, BM389610, AA945877, AW435170, Ovol1, Sgk1, Trib3, AI234621, Nedd4, BG668225,
Zfp36, AA858611, Cep295nl, BF388694, Rundc3a, Kcnmb1, BG372577, AI598401, Chmp1b, Nipbl, Nlgn3, Saal1, Bhlhe40, Tmigd1, Lrrc8a, BF401619, Ighv, BF405616, Atf4, Gdf15, Hs6st2, Or7d11b-ps1, BF401579, AI715259, RT1-T24-4,
Hdip1, Sesn2, BE099840, Aldh1a7, BF394244, Serpina3c, BF405737, Prss3, LOC679475, AW527590, BF406938, Gosr1, BE110066, Ca3, Tmem139, RT1-Ba, BF393953, Jun, AA801117, AA944411, Lrp11, BF399523, Fmo1, AA943137, Slc25a33,
Tsc22d3, Slc5a12, BG057568, BG372400, AI178470, Prl3c1, Slc38a2, AI145781, Prss1, BI274749, AA849112, Gem, AI113159, BF408105, Cela2a, Hic2, Egr1, Cox11, AI764313, Myct1, AI576277, Ednra, Junb, H1f0, Cidec,
Insrr, AI406491, Prkci, 1383661_AT, BE117514, BF412904, AI501237, Jund, 1394026_AT, BI300958, BG374590, Sbds, BF402366, Rab39a, Slc25a45, BG380279, Cpa2, Flvcr2, Mmp2, AA997712, AI071210, Trpm8, BG373073, Dusp1, Gprc5a,
Slc35f1, Tuba4a, AI101727, AI146250, Cxcl2, Cry2, BF402684, Mal2, Cyp1a1, AI237569, Usp2, Adm, Hsd3b2, Tob1, Pnlip, BG374053, Snrnp40, BF410042, Tgm1, BM390472, Bbc3, BE115145, AA850472, BF399574, BE113157,
Depp1, BE110888, Cyp4a3, AI716049, BE095699, 1383524_AT, AW533010, Ankrd13d, Csrnp1, Ttyh2, BF413254, BF413156, Ier2, Palmd, Wsb1, BE106066, Ddit4, Depdc7, LOC100363671, AI410438, Hsd3b1, Arl4c, Mat2a, Pithd1, BF404956,
Nedd9, AA893688, Rhob, Cebpd, BE115264, AI715502, Slc17a7, Arl4a, C13h1orf116, Wfdc18, AI410861, BF413101, BE111708, BF561546, Myoz1, BG380366, 1382931_AT, Mcrip2, Cyp4a1, BF394194, BF291036, Zic3, AA818718, AI044233, Cldn4,
Cldnd1, Ly6c, Vpreb3, AW252076, AW143604, LOC680503, BF413443, AI045562, BF398678, Mpped1, Rnase4, Samd4b, BF542680, Atrx, BF561222, BG373109, BF394303, Cyp4a8, Phyhip, Higd1a, AI137339, BE110831, BE117206, BF290084, Iapp,
Tbc1d2, AI231054, Cenpv, AI030845, BF523850, Bri3, Spink4, Nfil3, Prlhr, AA801280, Ctrc, BI286227, BG378636, Vmp1, BF396142, Amy2a3, Rnase1, C1h19orf12, BE116623, Fgl2, Ciroz, BF400717, Fos, B4galt2, Il17f,
Cfap184, BF411876, BE098789, BF558962, Axin2, Klf10, Ctrb1, Fam171a1, Pank3, Cyp4f4, AA849027, Ctps1, BG380445, Hsd3b5, BF553434, BM391779, BF283108, AI406700, Slc30a1, Kcne4, AI712476, Irak4, Nrarp, Cd200r1, BF405872,
Krt6c, Krt31, BF406860, BE097058, Ifrd1, AI043667, Asb11, BG380925, Crisp2, LOC100361900, Cox5a, AA964652, Slc14a2, BF393083, Pdp1, C1qtnf4, Fgf16, Strbp, Stc1, Eef1g, Hmox1, BM384337, BF405630, BM385405, Cntn3,
Rem2, BF418847, Cacna1a, Tubb2a, BI300000, Lta, Ptger2, AI511405, AI171497, Nr4a1, AA956267, BF553981, Fam236d, BF548417, BF405850, Id2, AI535546, Hbegf, Vhl, 1382372_AT, Ier3, BF395101, Dnajb3, BF288281, AI717218,
BE119198, LOC366772, BI296083, Retreg1, BE107340, BE098148, BE099536, Mt2, Gabrg1, AI511324, AI101288, AA848821, AI454738, Dnajb1, Dlg4, Cldn1, Errfi1, AI058581, Hsd17b6, BI303075, Jchain, BE110322, Pabpn1, Hbq1b, LOC100125377,
AW918404, Taf1d, Adra1a, BI296897, Gadd45a, BF398967, Mt1a, AW533469, BG371725, Slc22a7, BM390414, BE116163, Plet1, BE121180, Pgf, Cyp4f1, AW433616, Ntrk2, BF402821, AI555608, Tes, Tia1, BF409658, AA875629, 1375676_AT,
Klf2, Tpm3, Nptx1, BG371591, BF396275, Dusp6, AI547469, BF398465, Drc11, BM387928, Zfp667, BG373309, Mrps22, Bcan, Chac1, Klf4, Tulp1, BF397679, Slc34a1, Tiparp, Areg, BE113841, Sik1, Vegfa, AI179795,
Rabgap1, Cfdp1, Mix23, BF410515, AW917217, AI502247, BF401331, AI175779, BF411958, Tbl1xr1, Herpud1, Defb22, Flywch1, BM386116, Tfap2c, BF545104, RT1-T24-3, AI070558, Nhsl1, AI501441, Cpb1, Pim3, BE105470, Rhov, BE112424,
Dynlt5, BE103183, Lrrc4b, Nop58, Map4k2, AI600021, Nox1, Btg2, AI716128, AI453997, Noct, Macir, AW526790, AI716857, BM387754, Abhd13, Lnpep, Bok, BF396994, Ccr3, Galnt13, Rgs2, Fam43a, Tapt1, Adamts1,
Ppp1r15a, BE097085, Rasl11b, Efna2, Zfp36l2, BI290841, Acsm1, Fndc10, BF418105, BF394267, BF406241, Ddit3, BF411797, Thoc7

Down-regulated or lower (313):
BG378920, Slc2a2, Fbxo11, BG668993, Gca, Lnx1, Pafah1b3, Orc6, AI598315, BF563716, Itgb6, 1382950_AT, Sbspon, Fam98b, Ccdc34, Pdgfra, Tifab, Arhgef28, Msh3, Gjc1, Papss2, Lpo, Slc41a2, Bub1, Mcm6,
Slc15a1, Kif20a, Apbb2, Tmem140, BG662710, BE099838, Fbxo32, Cnot6l, Dcps, Flnc, Ccnb2, AW529655, BF400937, AW435211, BG379597, Elf2, Xdh, Cse1l, Slc6a14, Msl2, Nrip1, AA851361, Vcam1, Fabp1, Tlk1,
BF396633, Cks2, Per2, Pla2g2a, Fam76b, Atf3, BE098739, BI282819, Dtx3l, Psmb8, LOC100363969, Kif11, Scfd1, Cwc22-ps1, BE106495, Top2a, Timm10, Kif20b, Erap1, BE098143, Tm4sf4, BF415556, BF400808, BG670778, Tcf7l2,
Ncbp1, Med30, 1375011_AT, Samd9, AI229404, 1389554_AT, Ccnb1, Acsl4, Hgfac, BE103537, Gzmb, Fasn, AI179878, AI714037, AW532939, Ifit2, AW525722, BF407449, BF386243, BE103235, BF409329, Dscc1, BE118122, AI101500, Dtwd2,
Efcab7, Tgm3, AW526352, Fry, BM383048, BE110761, Clic2, Plpp3, BI279384, BE115823, Kdm6a, Ptrhd1, BM388445, Aven, BI286364, Fxyd4, Gzma, BF387292, AA945183, Tlr4, Per3, Tifa, Cenpf, Ino80c, BF391144,
BE116574, Aspm, BF396303, Casd1, Dnajc24, Depdc1, Cpne8, Apob, Gpx2, Vrk1, Reln, Ska1, Serpina3n, Il1a, Rnpc3, Il15, Ubd, BE107169, Rbm14, Mcoln2, Aurka, Pgc, Stat4, Znhit6, Mttp,
Dph5, AA997890, BM383972, BI290077, Lmnb1, BF562254, Cdca8, Mid1, AI030836, BE112469, Nup133, BM388650, AW253369, Scg2, Pcsk9, Zfp644, BG371544, AI408191, Giot1, Arhgap24, AI045086, Tdrd3, Epc2, Zdhhc14, Lss,
Tmed9, Mcm4, BE119432, AW535283, Kif15, BE101678, Thbs4, Plekha6, Enpep, Rdx, AW433647, Stard13, Mfhas1, RGD1309362, Phtf2, BM384930, Akip1, Chst6, Nr1h3, Trmt1l, Defal1, B3galnt1, Mcpt9, AI502837, Gkn2,
Dbp, Ints6, Rapgef2, Grp, Mdfic, BE108193, AA818143, Calb2, Shq1, Zfp521, Elapor1, Fcgr2b, Tcf4, Rbm39, BF400694, 1379936_AT, Gpr155, 1374137_AT, Myh9, BF396686, AA926273, Irgm, Dyrk1a, Slc37a2, BI291457,
Sltm, Ahctf1, Crb3, Sdf2l1, Il18r1, Cachd1, BF412954, Rbm12b, Cps1, Tent5a, BE108276, Bfar, Casp7, Egf, Phip, Anpep, BI303896, AI112375, Cenpw, Rad23b, Bet1, BE103873, Ext1, Gzmbl3, Ifi44l,
Abhd3, Nmu, Il7, AI071024, Slc44a1, BE120852, Ruvbl1, Zfp638, Rnf213, Apoa4, Stmn2, BM390334, Igtp, Sall1, Baz1a, Rgcc, AI233825, BF402541, BI292042, Scgb1a1, Ano1, Zeb2, BF415415, AI411374, Ly6l,
Lbp, Gna14, Slc2a13, BE107075, Bub1b, Klf5, Tpm1, Ifgga2l1, Plcb4, Nipal2, Ets1, Rgs1, Mysm1, Tusc3, BF522317, Abcc4, St3gal4, Pyy, Gp2, AI233361, BF414336, Rnf180, Tmtc4, BE116566, Erg28,
Syncrip, Psmb10, Iws1, B3gnt7, Bfsp1, Tfdp2, Edn1, Kazn, Ube2c, Ank2, Sema4a, Mrc1, Stab1

Study: GDS3466
